Organism: Rattus norvegicus
Source: Enrichr library DrugMatrix
Set type: genes differentially expressed in rat or human cells and tissues after a compound
Resource: https://ntp.niehs.nih.gov/drugmatrix/

Up-regulated or higher (292):
Zfp354a, Rab11a, Btf3, Nudt7, Rpsa, Commd6, Fabp7, Fabp1, Clu, Acsl3, Col4a1, Acaa2, Ebp, Stard10, Mrpl17, Rras, C13h1orf115, Kcna2, Fads2, Cp, Gnb1, Ywhah, Srxn1, Timm23, Adh1c,
Myd88, Psmb3, Snw1, Cxcl9, Herpud1, Afg3l2, Ccng1, Rbm25l1, Hsd17b10, Rdh11, Myh9, Usp18, Pawr, Snrpb, Pxmp4, Rrp7a, Pdk4, Bex3, Tpt1, Nsdhl, Ldha, Psmb7, Pabir1, Orm1, Gpx2,
Hsd3b7, Hmgcr, Cyp8b1, Cyp1a2, Comt, Mvk, Sec11a, Slc25a25, Crot, Ebpl, Pemt, Fdft1, Sc5d, Retreg1, Hspe1, Hsd17b12, Timcc, Usp5, Gadd45a, Rps10, Vkorc1, Cyp3a18, Tm4sf4, Adtrp, Sult1a1,
Hao2, Ppcs, Ctsf, Reep6, Smim14, Ifrd1, Tmem254, Kdelr2, Bsg, Depp1, Snrpel1, Acox1, Apoa1, Crat, Gsap, Ndufa3, Tmem14c, Plpp2, Eif2s1, Iars1, Atp5po, Tmem97, Ube2b, Vdac2, Sub1,
Timm13, Ap2m1, Dhdds, Cdkn1a, Txn1, Epcam, Cavin3, Psma5, Mvd, Rpl39, Fmo5, Rps8, Cyp17a1, Npc2, Katnbl1, Lrpprc, Nudt4, Rabep1, Cast, Col18a1, Npm1, Acly, Tm9sf2, Hprt1, Comp,
Psmc1, Eif2ak4, Plin3, Hsd17b7, Lcn2, Tecpr1, Ube2f, Timm17a, Abcd3, Serpina3n, Isyna1, Cdv3l1, Pck1, Tat, C5h1orf50, LOC679725, Rps6, Tpst2, Fads1, Rnaset2, Ran, Atp5mc3, Psmd4, Sigmar1, Hmgn3,
Mpnd, Hnrnpk, Rpl18, Lsr, HSD3B, Pls3, Scarb1, Perp, Mrnip, Copz1, Klf9, Dhrs7, Wbp2, Psma6, Hacl1, Cfl1, Banf1, Alas1, Nop58, Acta2, Btg2, Guk1, Ldhal1, Il6r, Ywhag,
Eif4a1, Me1, Apoa5, Ghdc, Pip4p1, Amfr, Cnp, Fkbp1a, Trappc6a, Dsp, Psma4, Cpt1a, Slc27a2, Cstb, Vmp1, Asic3, Myadm, Pnp, Vps51, Wdr12, Ppp2ca, Rai14, Apoe, RGD1565157, Aacs,
Tnf, Rab6a, Tbca, Pebp1, Alb, Serf2, Rps20, Pmvk, Hadhb, Uqcrh, Slc22a18, Sult1b1, Cfi, Nfe2, Mrps5, Shmt2, Atp6ap2, Dstn, Slc3a2, Mfsd2a, Hp, Canx, Nr0b2, Vdac3, Ldlr,
Pold4, Upb1, Ninj1, Sqle, Cdh1, Psmb2, Ehhadh, Pnpla2, Cyb5b, Cpn1, S100a16, Cr1l, Akr1d1, Sod1, Mat1a, RGD1561181, Cyp51, Ace, Eif3g, Ctsl, Spon2, Nme2, Cxadr, Msmo1, Mrfap1,
Hmgcs1, Pgam1, Odc1, Acaa1b, Lss, Gng13, Pgap6, Tprg1l, Sptbn1, Acss2, Vps25, Zfp189, Gsta3, Tln2, Secisbp2l, Klf6, Cidea, Taldo1, Fasn, C1h11orf58, Idi1, Copb2, RGD1563521, Sec22b, Rpl10a,
Rpl23, Stap2, Sult1e1, Slc2a2, Ipo7, Fth1, Acsl4, Osbpl9, LOC120102456, Anpep, Gda, Enc1, Manba, Hspb8, Hmox1, Egln1, Abhd8

Down-regulated or lower (308):
Msrb1, Ier2, Macrod1, Asgr1, Osgin1, Bet1, G0s2, Tbce, Cib2, Apoc1, S100a9, Arap1, Pts, Serpina3c, Echs1, Cops9, Ces1c, Zfp36l1, Atp5mc1, Cyp2e1, Slc37a4, Sypl1, Cyp2c6, Stac3, Ddc,
Mif, Anxa1, Mpc1, Anapc11, Akr1a1, Cox14, Tmem205, Eef1b2, Ftcd, Slco2b1, Nlgn2, Rpl10, Cul3, Cyp2c22, Cyp2f4, Grhpr, Ugp2, Atp5f1c, Alad, Itih4, Ethe1, Gckr, Papss2, Cd302, Rdh10,
RGD1309362, Dpyd, Apoa2, Ei24, Urah, Eef2, Gstt3, Cbs, Cops4, Rab29, Tars1, St3gal6, Cyb5a, Echdc2, Rps11, Ubl3, Abca8a, Cdip1, Pon1, Fbxo9, Rps15, Ppa1, Otc, Gsta2, Ephx1,
Hsd17b2, Fbp1, Prkd3, Prdx1, Sdf2l1, Ppp4r3a, Adprs, Babam2, Lamtor2, Pah, Selenop, Cdo1, Avpr1a, Gucy1b2, Timm10, Hnrnpm, Ugdh, Ppp1r3c, Dio1, Pbld1, Hmga2, Hibadh, Pmpca, Xpo7, Rbp1,
Acox2, Dnase1l3, Adi1, Slc10a1, Lypla1, Khk, Prg2, C18h18orf32, Alas2, Use1, Nit1, Etfb, Cisd1, Ang, Gck, Eci3, Mgat4b, Dcxr, Hspa5, Cycs, Grpel1, Ahcy, Sdc2, LOC120101643, Decr1,
Insig2, Naxd, Akr1c14, Glul, Slc19a2, Ca3, Serp1, Aifm1, Esd, Fmo1, Ccl6, Ca5a, Tst, C9, Glod5, RGD1565889, Tmem256, G6pc1, Acadvl, Uso1, Akr7a3, Csad, Abhd14b, Clpx, Lcat,
Ephx2, Cyp2c11, Rnls, Cd14, Agxt2, Mcee, Tmed7, Mrpl16, Amacr, Nlrp6, Rpl12, Tgoln2, Dhrs3, Asgr2, Ivd, Ctdsp1, Stt3b, Abcb6, Sccpdh, Pyroxd2, Tram1, Stmn1, RGD1564906, Uqcrc2, Pklr,
RT1-Da, Azgp1, Mrpl18, Csrp1, Cyp4f6, Baat, Cd74, Popdc2, Cdc50a, Cxcl12, Abcc6, Mrps33, Phb2, Dgat2, Polg2, Nipsnap1, Pecr, Ces1e, Enpp2, Id3, Acy1, Inhbe, Creld2, Tent2, Mtarc2,
Haao, Id2, Ctsh, Sult2a1, Kmo, Nit2, Apcs, Carhsp1, Cpb2, Laptm4b, Cyp2a2, Nrep, Stbd1, Aldh6a1, Alcam, Pxmp2, Scp2, Fmc1, Ndufb11, Cxxc5, Maob, Ndufb8, Tcp1, Creg1, Oaf,
Acadm, Gnpnat1, Fetub, Map2k5, Sdhb, Snrnp25, Mtarc1, Gjb1, Selenow, Abcb11, Dhtkd1, Marchf6, Itih3, Serpina10, Rps3a, Abat, Kank1, Serping1, Prodh2, Aadac, Clp1, Nqo1, Prodh1, Retsat, Dab2ip,
Nt5e, Jade1, Kynu, Cideb, Pigr, Pdia3, Gbe1, Hrg, Mdh2, Cyp7a1, Tacr1, Slc22a7, Serpind1, Gstm1, Napa, Cth, Mrpl28, Adora3, Fcna, Rida, Nfe2l2, Urod, Gclc, Ammecr1l, Gchfr,
Sert1, Stmp1, As3mt, Rnase4, Hsd17b6, Cmpk1, Psmb4, Bkgd, Slc39a8, Rarres2, Pfdn5, Srd5a1, Slc38a3, Mbl1, LOC100125365, Mgst1, Lrp1, Pgk1, Prph, Spp2, Gnmt, Bola1, Adhfe1, Vegfa, Serpina3m,
Spcs3, Ugt2b15, Slc22a1, Psmg1, Cox19, Cmbl, Slco1a1, Gamt

Set: Lovastatin-1500 mg/kg in Corn Oil-Rat-Liver-5d
